# tamoxifen homo sapiens gpl8300 gds3604 chdir

Organism: Homo sapiens
Source: Enrichr library Drug Perturbations from GEO 2014
Set type: genes differentially expressed after treatment with a drug or compound
Resource: http://www.ncbi.nlm.nih.gov/geo/

Up-regulated or higher (58):
ACTG1 ANXA2P3 CD63 CFL1 CLIC1 ENO1 FTL GAPDH GNAS GPC1 HMGN2 HNRNPL HSPB1 KRT8 LDHB MDK MIF OAZ1 POLR2L PPIA RPL10 RPL12 RPL13AP5 RPL18AP3 RPL28
RPL3 RPL32 RPL37 RPL37A RPL41 RPL8 RPLP1 RPS11 RPS12 RPS14 RPS15 RPS16 RPS17 RPS18 RPS19 RPS2 RPS21 RPS23 RPS27 RPS29 RPS3 RPS3A RPS4X RPS5 RPS9
RPSA2 SFI1 TUBA3D TUBB TUBB4B UBB UBC UQCRQ

Down-regulated or lower (66):
- ANAPC5 (anaphase promoting complex subunit 5)
- ANXA5 (annexin A5)
- AP3D1 (adaptor related protein complex 3 subunit delta 1)
- BCAP31 (B cell receptor associated protein 31)
- BUD31 (BUD31 spliceosome associated protein)
- C4orf46 (chromosome 4 open reading frame 46)
- CALM1 (calmodulin 1)
- CBX3 (chromobox 3)
- CD164 (CD164 molecule)
- CD9 (CD9 molecule)
- COX4I1 (cytochrome c oxidase subunit 4I1)
- COX7C (cytochrome c oxidase subunit 7C)
- CYP1A1 (cytochrome P450 family 1 subfamily A member 1)
- CYP1B1 (cytochrome P450 family 1 subfamily B member 1)
- DSTN (destrin, actin depolymerizing factor)
- EEF1A2 (eukaryotic translation elongation factor 1 alpha 2)
- EEF1B2 (eukaryotic translation elongation factor 1 beta 2)
- EIF3H (eukaryotic translation initiation factor 3 subunit H)
- ENSA (endosulfine alpha)
- FBP1 (fructose-bisphosphatase 1)
- FTH1 (ferritin heavy chain 1)
- H4C3 (H4 clustered histone 3)
- HDGF (heparin binding growth factor)
- HMGB2 (high mobility group box 2)
- HMGN1 (high mobility group nucleosome binding domain 1)
- HNRNPA2B1 (heterogeneous nuclear ribonucleoprotein A2/B1)
- HSPE1 (heat shock protein family E (Hsp10) member 1)
- IER2 (immediate early response 2)
- JTB (jumping translocation breakpoint)
- LAMP1 (lysosome associated membrane protein 1)
- LDHA (lactate dehydrogenase A)
- LOC100505584
- MYL12A (myosin light chain 12A)
- MYL12B (myosin light chain 12B)
- NME1 (NME/NM23 nucleoside diphosphate kinase 1)
- NME2 (NME/NM23 nucleoside diphosphate kinase 2)
- NPTN (neuroplastin)
- NT5C2 (5'-nucleotidase, cytosolic II)
- PABPC1 (poly(A) binding protein cytoplasmic 1)
- PCLAF (PCNA clamp associated factor)
- PHLDA2 (pleckstrin homology like domain family A member 2)
- PRSS23 (serine protease 23)
- PSMA6 (proteasome 20S subunit alpha 6)
- PTPA (protein phosphatase 2 phosphatase activator)
- RAN (RAN, member RAS oncogene family)
- RHOD (ras homolog family member D)
- RPL22 (ribosomal protein L22)
- RPL36AL (ribosomal protein L36a like)
- RPL6 (ribosomal protein L6)
- RPS27A (ribosomal protein S27a)
- SEMA3C (semaphorin 3C)
- SFN (stratifin)
- SLC25A3 (solute carrier family 25 member 3)
- SLC39A6 (solute carrier family 39 member 6)
- SNRPE (small nuclear ribonucleoprotein polypeptide E)
- SSR4 (signal sequence receptor subunit 4)
- SYPL1 (synaptophysin like 1)
- TARDBP (TAR DNA binding protein)
- TAX1BP3 (Tax1 binding protein 3)
- TRIM37 (tripartite motif containing 37)
- TXN (thioredoxin)
- TXNIP (thioredoxin interacting protein)
- U2AF1 (U2 small nuclear RNA auxiliary factor 1)
- W29065
- XBP1 (X-box binding protein 1)
- YBX1P2 (Y-box binding protein 1 pseudogene 2)

Study: GDS3604
